CPC002 HA1E 24H-pimozide-10.0
Homo sapiens, Enrichr library LINCS L1000 Chem Pert

Set type: genes differentially expressed after treatment with a drug or compound
Resource: https://clue.io/

Up-regulated or higher (90):
ZSCAN32, EPS8L1, FRS2, KCNJ12, ZNF83, CLPX, ETAA1, CD320, PPP1R14B, ZNF783, ALPG, PLSCR2, IL16, DOCK9, EDA, FAM182B, ABL1, NAXD, MSH6, GABPB1, BAX, PSMD10, BATF, L1CAM, AKT3,
CBLL1, NR0B2, CYP2E1, GMNN, CLEC11A, STUM, CALY, ELP4, DSG2, PMAIP1, CHRDL1, ICAM2, HTR5A, CASKIN2, MAPRE3, NR0B1, CHRND, INTS3, ZNF329, CHRNA2, CBFA2T2, CLASP2, C2orf68, IRF1, RPL39L,
DECR2, HUS1, CTSE, C1QA, ITGA2B, ACSF2, CCDC144A, CA12, DTL, IREB2, TGM1, ARID4B, EHBP1, PLS1, EP400, ARHGAP28, KDM6A, CAD, ZNHIT2, ZNF821, G3BP2, CFAP45, GTF2E2, STK10, CRK,
KCNMA1, ADRA1A, SMC1A, DNAJC9, CACYBP, CHMP2B, PTK2B, DUSP6, MACF1, CDS2, APOE, SLC29A1, HMGXB4, NOTCH1, CDK4

Down-regulated or lower (37):
- GATA3 (GATA binding protein 3)
- ZSCAN2 (zinc finger and SCAN domain containing 2)
- ELOC (elongin C)
- CLDN7 (claudin 7)
- F11R (F11 receptor)
- CEP135 (centrosomal protein 135)
- KCTD5 (potassium channel tetramerization domain containing 5)
- ARHGAP15 (Rho GTPase activating protein 15)
- REX1BD (required for excision 1-B domain containing)
- TERT (telomerase reverse transcriptase)
- ADAM3A (ADAM metallopeptidase domain 3A (pseudogene))
- URI1 (URI1 prefoldin like chaperone)
- AKT1 (AKT serine/threonine kinase 1)
- CALU (calumenin)
- BABAM2 (BRISC and BRCA1 A complex member 2)
- SSBP2 (single stranded DNA binding protein 2)
- CFLAR (CASP8 and FADD like apoptosis regulator)
- NFATC4 (nuclear factor of activated T cells 4)
- AKR1C1 (aldo-keto reductase family 1 member C1)
- ARID5B (AT-rich interaction domain 5B)
- XBP1 (X-box binding protein 1)
- GORASP2 (golgi reassembly stacking protein 2)
- SLC25A13 (solute carrier family 25 member 13)
- TSKU (tsukushi, small leucine rich proteoglycan)
- ACRV1 (acrosomal vesicle protein 1)
- CEP83 (centrosomal protein 83)
- TCF12 (transcription factor 12)
- PRKACA (protein kinase cAMP-activated catalytic subunit alpha)
- CDKN2D (cyclin dependent kinase inhibitor 2D)
- SLC5A6 (solute carrier family 5 member 6)
- CHD7 (chromodomain helicase DNA binding protein 7)
- RGS2 (regulator of G protein signaling 2)
- NPY (neuropeptide Y)
- EIF2S2 (eukaryotic translation initiation factor 2 subunit beta)
- ATP4A (ATPase H+/K+ transporting subunit alpha)
- HADHA (hydroxyacyl-CoA dehydrogenase trifunctional multienzyme complex subunit alpha)
- CCDC33 (coiled-coil domain containing 33)
